CRCGN009_HEPG2_24H:N22
Homo sapiens, Harmonizome dataset Carcinogenome Chemical Perturbation Carcinogenicity Signatures

auramine-o 4.95 um perturbation at 24 h in HEPG2 (Carcinogenome)

Set type: small molecule perturbation
Association: gene-small molecule perturbation associations by differential expression of gene following small molecule perturbation
Measurement: gene expression by L1000 assay

Increased expression (46):
CDPF1, CIAO3, SNAP25, LCN2, MLLT11, BLCAP, INPP1, CNPY3, H2BC12, GPER1, UBQLN2, CHN1, CDC45, RRAGA, INPP4B, CDK7, FOSL1, EPHB2, RELB, STIMATE, RFNG, DDB2, MAMLD1, ABHD4, CEBPD,
SESN1, DNAJB2, CYCS, FPGS, EGF, RXYLT1, TRIB1, MVP, GPC1, GATA2, TERF2IP, HDGFL3, ABHD6, DOK7, IKZF1, NINL, VAT1, POLG2, SFTPB, ALOX15B, CCP110

Decreased expression (57):
- MELK (maternal embryonic leucine zipper kinase)
- HYOU1 (hypoxia up-regulated 1)
- AURKB (aurora kinase B)
- HERPUD1 (homocysteine inducible ER protein with ubiquitin like domain 1)
- CDK1 (cyclin dependent kinase 1)
- SLC7A5 (solute carrier family 7 member 5)
- IDH1 (isocitrate dehydrogenase (NADP(+)) 1)
- TCTN1 (tectonic family member 1)
- TLCD3A (TLC domain containing 3A)
- SLC25A13 (solute carrier family 25 member 13)
- IARS2 (isoleucyl-tRNA synthetase 2, mitochondrial)
- NGRN (neugrin, neurite outgrowth associated)
- TOP2A (DNA topoisomerase II alpha)
- OXA1L (OXA1L mitochondrial inner membrane insertase)
- CCNB1 (cyclin B1)
- NRIP1 (nuclear receptor interacting protein 1)
- PLEKHJ1 (pleckstrin homology domain containing J1)
- TLR4 (toll like receptor 4)
- LDHD (lactate dehydrogenase D)
- FAIM (Fas apoptotic inhibitory molecule)
- PKIG (cAMP-dependent protein kinase inhibitor gamma)
- ANO10 (anoctamin 10)
- NPC1 (NPC intracellular cholesterol transporter 1)
- EIF5 (eukaryotic translation initiation factor 5)
- MYBL2 (MYB proto-oncogene like 2)
- DNM1L (dynamin 1L)
- PSRC1 (proline and serine rich coiled-coil 1)
- PCNA (proliferating cell nuclear antigen)
- ICAM3 (intercellular adhesion molecule 3)
- CSK (C-terminal Src kinase)
- MSRA (methionine sulfoxide reductase A)
- PGM1 (phosphoglucomutase 1)
- CASP7 (caspase 7)
- POLE2 (DNA polymerase epsilon 2, accessory subunit)
- PCK2 (phosphoenolpyruvate carboxykinase 2, mitochondrial)
- HADH (hydroxyacyl-CoA dehydrogenase)
- RSU1 (Ras suppressor protein 1)
- NUCB2 (nucleobindin 2)
- SLC37A4 (solute carrier family 37 member 4)
- BIRC2 (baculoviral IAP repeat containing 2)
- DCK (deoxycytidine kinase)
- STAMBP (STAM binding protein)
- NUP85 (nucleoporin 85)
- PDE5A (phosphodiesterase 5A)
- NR2F6 (nuclear receptor subfamily 2 group F member 6)
- PLK1 (polo like kinase 1)
- CCNA2 (cyclin A2)
- DENND2D (DENN domain containing 2D)
- GNAS (GNAS complex locus)
- SYNE2 (spectrin repeat containing nuclear envelope protein 2)
- FOXM1 (forkhead box M1)
- HMGA2 (high mobility group AT-hook 2)
- SALL1 (spalt like transcription factor 1)
- DENND1B (DENN domain containing 1B)
- HMGCR (3-hydroxy-3-methylglutaryl-CoA reductase)
- HAT1 (histone acetyltransferase 1)
- PCCB (propionyl-CoA carboxylase subunit beta)
